Gene list: Salicylic acid_Hs 766T
Species: Homo sapiens
Database: Harmonizome dataset Tahoe Therapeutics Tahoe 100M Perturbation Atlas
Description: Salicylic acid perturbation in Hs 766T cell line (Tahoe Therapeutics)
Set type: drug perturbation
Association: gene-drug perturbation associations by differential expression of gene following drug perturbation
Measurement: gene expression by RNA-seq

Increased expression (100):
LMO7, PALM2AKAP2, MYH9, PDLIM5, SMAD3, PLEC, TRIO, HIVEP2, PICALM, DOCK5, MBNL1, MSN, AKAP13, MYOF, MACF1, VCL, BCAR3, HIVEP3, INTS6, TBC1D8, RASAL2, CAPRIN2, PRELID2, DST, AMOTL1,
LAMC1, ASPH, FNDC3B, DDAH1, CRIM1, FOXO1, ANKRD28, PLXNA2, ACTN1, NAB1, DPYD, LNPEP, NEK7, ACTN4, DSCAM, SIK3, MICAL2, POTEF, PLS3, SLC35F3, LAMA5, CD44, KIAA0040, SLTM, FLNB,
ASAP2, ITGA6, ANO6, FRMD6, BCL2L1, ITPRID2, EGFR, NFATC2, GLS2, NCOR2, DIAPH1, TSC22D1, ARHGAP29, AOPEP, HMGA2, RALY, CSMD2, SH3PXD2A, DDX60L, DOCK4, ATXN1, TJP1, MCL1, KIAA1671, MBNL2,
RCOR1, ITGBL1, INPP4B, PTK2, ZSWIM6, JAG1, KLF12, HNRNPA2B1, PPFIBP1, CTBP2, MYO10, TBC1D5, LUZP1, SOX13, RNF217, SHB, VMP1, GPR176, OGT, RERE, DOCK9, IQCJ-SCHIP1, SAMD4A, MPRIP, AFAP1L2

Decreased expression (100):
TIMP3, CD55, GAPDH, TPT1, NDRG1, STC1, B2M, RPS8, PTMA, MT2A, MTSS1, RPS6, RPS21, ENO1, HLA-B, HLA-E, TMSB10, SCD, RPS13, PGK1, S100A10, TMSB4X, RPL34, RPL37, CLU,
IFITM3, GNAS, ZMYND8, RPLP2, RPL35A, ATP1B1, RPS25, ABI3BP, NAMPT, RPS3, RPL11, FTL, RPL12, HSPA5, RPLP1, EIF1, IFITM1, RPL37A, RPS19, RPL31, RPS24, RPL26, RAI14, RPS12, RPLP0,
ARL6IP1, FTH1, S100A6, S100A9, GOLGA4, ERO1A, MEF2A, HSP90B1, RPL27A, YWHAB, SQLE, RPL36, RPL19, PRRC2C, RPL36A, KIAA1217, RPL5, RPL8, RPS27A, RPL30, CSTB, RACK1, LMNA, RPL23, MT1E,
CAVIN1, THBD, MINDY2, IGF2, RPS14, SQSTM1, RPS29, RPL7A, S100A11, HM13, H1-0, RPS23, RPS27, RPL17-C18orf32, RPS20, ST3GAL6, RPL35, HLA-A, LOC112694756, MT1X, FSCN1, PTP4A2, RPL39, RPL7, S100A2
